Organism: Homo sapiens
Source: Harmonizome dataset Carcinogenome Chemical Perturbation Carcinogenicity Signatures
Set type: small molecule perturbation
Association: gene-small molecule perturbation associations by differential expression of gene following small molecule perturbation
Measurement: gene expression by L1000 assay

Increased expression (25):
ZNF586, LSR, RALA, SMIM40, APBB2, ZNF134, BZW2, SQOR, ZNF587, ZIM3, DCUN1D4, ZBTB35, TAF7, ZNF551, ZNF8, TMEM50B, LOC128031832, NUCB2, SLC30A9, SLC75A1, BEX3, PCBP4, POLR3B, HOXA10, ZNF606

Decreased expression (18):
UFM1, IARS2, MAPK13, PCNA, GDF15, PMM2, STXBP2, BAG3, TIMP1, BID, TRIB3, IFITM1, TMEM230, MMD, STAT1, CIAPIN1, TREM1, AKAP11

Set: CRCGN016_MCF10A.WT.HP_24H:J23
pyrazinamide 33.32 um perturbation at 24 h in MCF10A.WT.HP (Carcinogenome)
